AD-89-LX67_0.01uM
Homo sapiens, Harmonizome dataset NIBR DRUG-seq U2OS MoA Box Gene Expression Profiles

Dose=0.01uM, (5R,8S)-7-[(2S)-2-[[(2S)-2-cyclohexyl-2-[[(3R)-1-ethylpiperidine-3-carbonyl]amino]acetyl]amino]-3,3-dimethylbutanoyl]-N-[(3S)-1-(cyclopropylamino)-1,2-dioxohexan-3-yl]-10,10-dimethyl-7-azadispiro[3.0.45.14]decane-8-carboxamide (Novartis, 25257124)

Link: https://pubchem.ncbi.nlm.nih.gov/compound/25257124
Set type: drug perturbation
Association: gene-drug perturbation associations by differential expression of gene following drug perturbation
Measurement: gene expression by RNA-seq

Increased expression (22):
- MTHFD1 (methylenetetrahydrofolate dehydrogenase, cyclohydrolase and formyltetrahydrofolate synthetase 1)
- MYL2 (myosin light chain 2)
- PGP (phosphoglycolate phosphatase)
- GLS2 (glutaminase 2)
- IMPDH2 (inosine monophosphate dehydrogenase 2)
- RPL37A (ribosomal protein L37a)
- PSMC3 (proteasome 26S subunit, ATPase 3)
- EIF5AL1 (eukaryotic translation initiation factor 5A like 1)
- TPM2 (tropomyosin 2)
- DDX5 (DEAD-box helicase 5)
- MIEN1 (migration and invasion enhancer 1)
- TMEM109 (transmembrane protein 109)
- CDKN3 (cyclin dependent kinase inhibitor 3)
- PYCR1 (pyrroline-5-carboxylate reductase 1)
- RPS15 (ribosomal protein S15)
- TIMM8B (translocase of inner mitochondrial membrane 8 homolog B)
- MICOS13 (mitochondrial contact site and cristae organizing system subunit 13)
- KRT17 (keratin 17)
- LMNA (lamin A/C)
- RPS28 (ribosomal protein S28)
- RPS5 (ribosomal protein S5)
- SNRPD2 (small nuclear ribonucleoprotein D2 polypeptide)

Decreased expression (20):
- MTX2 (metaxin 2)
- CENPS-CORT (CENPS-CORT readthrough)
- MIER2 (MIER family member 2)
- LMO4 (LIM domain only 4)
- MNAT1 (MNAT1 component of CDK activating kinase)
- C2orf68 (chromosome 2 open reading frame 68)
- ATG12 (autophagy related 12)
- RAD51D (RAD51 paralog D)
- FTH1 (ferritin heavy chain 1)
- WDR20 (WD repeat domain 20)
- TPT1 (tumor protein, translationally-controlled 1)
- ATG5 (autophagy related 5)
- CBX5 (chromobox 5)
- PXMP2 (peroxisomal membrane protein 2)
- MAPKAPK5 (MAPK activated protein kinase 5)
- HDAC11 (histone deacetylase 11)
- YBX3 (Y-box binding protein 3)
- IQCE (IQ motif containing E)
- CCZ1B (CCZ1B vacuolar protein trafficking and biogenesis associated)
- HECW1 (HECT, C2 and WW domain containing E3 ubiquitin protein ligase 1)
